# BRD-K81592585_DM-55-3 BRD-K81592585_HT29_6.0_h_10.0_um

Organism: Homo sapiens
Source: Harmonizome dataset LINCS L1000 CMAP Signatures of Differentially Expressed Genes for Small Molecules
Set type: small molecule perturbation
Association: gene-small molecule associations by differential expression of gene following small molecule perturbation
Measurement: gene expression by L1000 assay

Increased expression (52):
FKBP11, CDK19, DDX3Y, GSTA4, TNFSF10, ARFGAP3, PGGHG, CYP51A1, ALDH1A1, HERPUD1, 1060P11.3, NUPR1, IGKV1-5, PRAME, FASN, TCN1, MUC5B, TSPAN13, DNAJB9, MSMO1, KDM5D, UAP1, LDLR, TRIP6, IGKC,
ALOX5AP, FBN2, EIF1AY, METRN, XBP1, SLC7A5, INSIG1, KRT6B, PHLDA2, DDIT4, S100A2, CTSH, SERPINB5, HPGD, HMGCS1, IRF8, ME1, IGLV2-23, REXO2, SFN, CHI3L2, HLA-DQA1, IGHD, FDPS, NKX3-1,
RHOBTB3, GLRX

Decreased expression (32):
ADGRL4 AFP AHSG ALB AMBP BEX4 CLC CRABP1 ENPP1 ESR1 FABP4 FBXL12 FRZB GNG11 GPC3 NANOG NCAM1 NQO1 OLFM1 ORC1 PBX3 PDE2A PEG10 PRG2 PRKAR2B
RBP4 RGS5 SCUBE2 SPINK1 TMT1A XIST ZNF423
